Organism: Homo sapiens
Source: CM4AI KOLF21J CRISPRi Gene Perturbation Atlas, Harmonizome

Up-regulated genes (287):
ACP7, ACTL8, ADAM12, ADAMDEC1, AHRR, AKR1C3, ALDH3B1, ALLC, ALOX5AP, ANKRD63, ANOS1, ANXA13, APOL6, ARHGAP20, ARHGDIG, ARMCX1, ASIC3, ASIC4, ATP1A4, ATXN10, BATF2, BMPR2, C10orf88, C17orf113, C19orf38,
C1QL2, C20orf144, C20orf203, C3orf22, C6, C8orf90, CAPN11, CARD18, CASP7, CATIP, CCDC163, CCDC38, CCDC85A, CCDC87, CCDC9B, CCR3, CCR9, CD48, CD96, CDH22, CDK5RAP2, CELA3B, CFAP100, CFAP45, CFAP61,
CFAP90, CFHR3, CHAC1, CISH, CLCN4, CLDN14, CLEC5A, CNP, COL19A1, COX8C, COXFA4L3, CPB2, CPHXL, CRYGB, CSDC2, CSGALNACT1, CTCFL, CTSF, CTSS, CWH43, CXCL2, DEFB131B, DEGS2, DGKA, DKK2,
DLK2, DMRTA2, DNAAF1, DNAJB9, DPP8, DRD2, DUOX1, DYRK1A, EMP1, ERFE, ERVFRD-1, ETV3L, EVPL, EXD1, FAM216B, FFAR4, FGF22, FGFBP1, FMO3, FNDC8, FOXJ1, FOXJ3, FOXRED1, FYB1, G6PC1,
GAD2, GAGE10, GATA2, GATA3, GFRAL, GHRH, GIPR, GJC2, GLUD2, GNAT1, GOLGA8Q, GOLGA8R, GPR180, GPR26, GPX5, GRAMD2A, GRAPL, GREM1, GRIN3B, GSC2, H4C15, HCRT, HERPUD1, HJV, HMGCS2,
HNF4A, HPGDS, HRG, HS3ST6, HSD17B13, HSF2, HSPA1L, HTR1B, IGFL4, IGSF6, IL1R1, IMPA1, IMPG2, ISL2, ITGB2, ITGBL1, ITIH6, IZUMO1, IZUMO4, JTB, KCNE1, KHDC4, KIAA1755, KLF17, KRT17,
KRT78, LBHD1, LCN12, LDHAL6B, LOC122539214, LOC124900192, LOXHD1, LRRC25, LRRC43, LTBP1, MAG, MAPKAPK2, MCCD1, MEI1, MEPE, MMP10, MRPL20, MSRB2, MYBPC1, MYH15, NAT2, NAV2, NBPF14, NCAN, NGEF,
NMT2, NR2F2, NR4A2, NUP210, NWD1, NXPE1, OFD1, OR2A1, OR2A12, OR52N5, OR6B1, OSMR, P2RY2, PAEP, PATL2, PBX3, PCCB, PCDH8, PCDHA8, PCDHGA11, PDE6A, PDILT, PDZD9, PGA5, PKD1,
PLA1A, PLEKHA4, PLEKHJ1, PMCH, PNLIPRP2, POMC, PRCC, PROZ, PSD4, PSKH2, RAPSN, RBBP8NL, RGN, RIN1, RNF13, RNFT2, RTL5, RUBCN, RYK, S100B, S1PR3, SAYSD1, SBSN, SCGB3A2, SEPTIN9,
SERPINB3, SH2D6, SHE, SLC16A11, SLC26A7, SLC2A12, SLC2A3, SLC67A1, SPAG6, SPATA22, SPINT3, SPRING1, SSR2, STING1, TAMALIN, TAS2R13, TBC1D2B, TBX6, TCF21, TLR1, TMEM132D, TMEM178A, TMPRSS11E, TOGARAM2, TPH1,
TPPP3, TREH, TRIM74, TRPC7, TSGA10IP, TSNAXIP1, TTLL13, TUBB3, UBA5, UBE2D3, UBE2U, UBE4A, UGT1A9, UPF1, UROS, USP17L2, VCX3A, VCX3B, VSTM2A, VWA7, WNT4, WWTR1, XKR4, XPOT, ZC2HC1B,
ZG16, ZNF354A, ZNF462, ZNF536, ZNF575, ZNF582, ZNF589, ZNF597, ZNF8, ZNF823, ZNG1A, ZSCAN4

Silenced gene: B4GALT5
